HIF1A KO MOUSE GSE35111 CREEDSID GENE 1406 DOWN
Mus musculus (genes given as human orthologs), ChEA3 benchmark signatures

Content: genes that go down after a single transcription factor is knocked out, knocked down or overexpressed (GEO study)

Genes (323):
ADAMTS6 ADGRG7 AK4 ALDOC ANKRD22 ANPEP ANTXR2 AP5M1 APH1B APPL2 AR ARHGAP5 ARHGEF12 ARHGEF6 ATP7A B3GNT3 B3GNT5 BASP1 BHLHE40 BMPR1A BMX BNIP3 BST1 BTLA CALCRL
CAMK2D CAPN2 CARMIL1 CASP12 CCL4 CCN3 CCNG2 CCNYL1 CCR1 CCR2 CD180 CD244 CD36 CD74 CD96 CDC14A CDH17 CDKN1B CHAD CHM CHMP1B CHURC1 CIITA CKB CLEC2D
CLEC4E CLEC9A CLNK CMA1 CMPK1 CPED1 CPNE3 CREB3L1 CRISP1 CXCL16 CYSLTR1 CYSLTR2 DACH1 DDAH1 DDC DDX3Y DLEU2 DMTF1 DNASE1L3 DNASE2B DNTT DPP4 DRC9 DUSP4 DUSP5
EBF1 EBI3 ECHDC1 ECT2L EFCAB11 EGLN3 EGR2 ELOVL3 ELOVL7 EMCN EMP1 ENTPD1 ENTPD4 ERG ERO1A ERRFI1 ERV3-1 FAM169BP FAM20A FERMT2 FGF2 FGL2 FLT3 FMNL2 FRMD4B
FUT7 GCH1 GCSAM GIMAP1 GIMAP4 GIMAP5 GIMAP6 GJA5 GLDC GM2A GNAQ GPCPD1 GPR137B GPR141 GPR171 GPR174 GPR34 GRIA2 GRK5 GRP GZMB H19 H2AC8 HILPDA HMGN3
HMOX1 HORMAD2 HPSE HS6ST2 ICA1 ID2 IFI44 IFT57 IGFBP5 IGKJ1 IGLL1 IL10RA IL13RA1 IL18 IL18R1 IL3 IL5 IL6ST IL7R INHBA INPP4B IRF1 IRF5 IRF8 ITGAE
ITGAX ITPKB ITPRIPL2 JCHAIN KBTBD7 KCNE3 KDM5D KIF3A KIR3DL2 KLRK1 KMO KRCC1 KRTAP16-1 LAT2 LEF1 LILRB1 LILRB4 LPXN LRRC1 LSP1 LXN LY86 MAGED1 MAGOHB MAOB
MAP2K1 MAP4K4 MARCKS MBOAT2 MCTP2 MET MILR1 MIR142 MIR19A MIR568 MITF MMRN1 MNDA MNS1 MOSPD2 MPEG1 MUC20 MYCN MYCT1 MYO9A NARF NCAM2 NEB NETO2 NFKBIE
NMB NOSTRIN NR4A1 NRIP3 OLAH OTULINL P2RY10 P2RY6 P4HA1 PCBD1 PDCD1LG2 PDE3B PDK3 PECAM1 PERP PFKL PGAP1 PGM2 PHACTR2 PHLDA1 PIK3C2A PIM2 PLAU PLBD1 PLD4
PLEKHO1 PLOD2 PLSCR2 PLXDC2 PNPLA8 PRELID2 PRKCE PTGS2 PTPRC PTPRG PYHIN1 RAB27B RAB31 RAPGEF5 RASGEF1B RASGRP1 RASGRP3 RGS1 RLF RNF122 RNF13 RRAS2 S1PR3 SAMD9L SATB1
SCIN SCN7A SCRG1 SDC3 SEMA7A SEPTIN3 SERPINB10 SERPINE1 SH3BGRL2 SLAMF6 SLAMF7 SLC16A3 SLC24A5 SLC25A24 SLC26A3 SLC27A1 SLC2A1 SLC2A3 SLC30A9 SLC41A2 SLC6A4 SLC9A6 SLC9A7 SLC9A9 SMURF1
SNAPC1 SNORD58B SOCS2 SOX4 SP140 ST6GAL1 STAP2 STAT4 STK39 STXBP6 SUCNR1 SUMO1 TANC2 TAOK1 TBC1D4 TCP11L2 TEC THAP2 TLR3 TLR7 TMEM243 TMTC2 TNFRSF9 TNFSF14 TNFSF9
TOX TPD52 TPH1 TPSAB1 TPSB2 TPSG1 TXNDC16 UBE2H UBE2W UTRN UTY VILL VPREB3 VWA5A WDFY4 WDR44 XCR1 ZBTB20 ZDHHC2 ZFAND3 ZFP36 ZFYVE16 ZSWIM6
